Organism: Homo sapiens
Source: Harmonizome dataset NIBR DRUG-seq U2OS MoA Box Gene Expression Profiles
Set type: drug perturbation
Association: gene-drug perturbation associations by differential expression of gene following drug perturbation
Measurement: gene expression by RNA-seq

Increased expression (46):
LGALS3BP, RPL37A, TUBB, PMEPA1, TMEM109, EIF5AL1, SLC3A2, TIMP1, PRR11, ALLC, KRT17, TBCB, SLC10A3, LGALS1, MYL6, COX8A, PAFAH1B3, PTOV1, HSPB1, SDC4, SEC61G, DHPS, PPP4C, CLU, UBA1,
APBA3, LAMP1, MFAP2, ARF6, LMNA, ANAPC11, SNRPB, COX5B, FAAP20, PDLIM4, FASN, GAPDH, CALR, TUFM, MDK, TAF6, SHISA5, PPIB, BLVRB, NDUFA3, PCSK1N

Decreased expression (109):
- MTHFD2 (methylenetetrahydrofolate dehydrogenase (NADP+ dependent) 2, methenyltetrahydrofolate cyclohydrolase)
- RPL9 (ribosomal protein L9)
- RPS27A (ribosomal protein S27a)
- SRSF3 (serine and arginine rich splicing factor 3)
- PCLAF (PCNA clamp associated factor)
- RPS17 (ribosomal protein S17)
- RPS4X (ribosomal protein S4 X-linked)
- ARF4 (ARF GTPase 4)
- RPS3A (ribosomal protein S3A)
- TYMS (thymidylate synthetase)
- RPS20 (ribosomal protein S20)
- RPL12 (ribosomal protein L12)
- RPS8 (ribosomal protein S8)
- GTF2A2 (general transcription factor IIA subunit 2)
- CYBRD1 (cytochrome b reductase 1)
- ZXDB (zinc finger X-linked duplicated B)
- RPS13 (ribosomal protein S13)
- TPT1 (tumor protein, translationally-controlled 1)
- NRIP3 (nuclear receptor interacting protein 3)
- UBE2V2 (ubiquitin conjugating enzyme E2 V2)
- TMSB10 (thymosin beta 10)
- CCNC (cyclin C)
- EIF4G2 (eukaryotic translation initiation factor 4 gamma 2)
- RPS23 (ribosomal protein S23)
- RPL7 (ribosomal protein L7)
- CENPN (centromere protein N)
- ADNP (activity dependent neuroprotector homeobox)
- RPL5 (ribosomal protein L5)
- TPI1 (triosephosphate isomerase 1)
- HSPE1 (heat shock protein family E (Hsp10) member 1)
- RNF11 (ring finger protein 11)
- NPM3 (nucleophosmin/nucleoplasmin 3)
- CDKN2D (cyclin dependent kinase inhibitor 2D)
- POLR2K (RNA polymerase II, I and III subunit K)
- OLA1 (Obg like ATPase 1)
- PRKRA (protein activator of interferon induced protein kinase EIF2AK2)
- COTL1 (coactosin like F-actin binding protein 1)
- COA4 (cytochrome c oxidase assembly factor 4 homolog)
- PCYT1A (phosphate cytidylyltransferase 1A, choline)
- LRPPRC (leucine rich pentatricopeptide repeat containing)
- RPS12 (ribosomal protein S12)
- IGFBPL1 (insulin like growth factor binding protein like 1)
- RAN (RAN, member RAS oncogene family)
- RPL23 (ribosomal protein L23)
- WDR41 (WD repeat domain 41)
- UBE2D3 (ubiquitin conjugating enzyme E2 D3)
- VTA1 (vesicle trafficking 1)
- GLS2 (glutaminase 2)
- ID3 (inhibitor of DNA binding 3)
- PDHX (pyruvate dehydrogenase complex component X)
- TMEM14A (transmembrane protein 14A)
- COX6C (cytochrome c oxidase subunit 6C)
- DBI (diazepam binding inhibitor, acyl-CoA binding protein)
- TUBB6 (tubulin beta 6 class V)
- TOMM7 (translocase of outer mitochondrial membrane 7)
- KLHL5 (kelch like family member 5)
- SEPTIN7 (septin 7)
- AUNIP (aurora kinase A and ninein interacting protein)
- RPL27 (ribosomal protein L27)
- C9orf85 (chromosome 9 open reading frame 85)
- UQCRFS1 (ubiquinol-cytochrome c reductase, Rieske iron-sulfur polypeptide 1)
- ROCK1 (Rho associated coiled-coil containing protein kinase 1)
- DDX18 (DEAD-box helicase 18)
- OCIAD1 (OCIA domain containing 1)
- DNAJC25-GNG10 (DNAJC25-GNG10 readthrough)
- CANX (calnexin)
- TM2D2 (TM2 domain containing 2)
- SFXN2 (sideroflexin 2)
- LRRC20 (leucine rich repeat containing 20)
- ARHGAP19 (Rho GTPase activating protein 19)
- RPL27A (ribosomal protein L27a)
- KIF11 (kinesin family member 11)
- BMP5 (bone morphogenetic protein 5)
- BIRC5 (baculoviral IAP repeat containing 5)
- EP300 (EP300 lysine acetyltransferase)
- COMMD7 (COMM domain containing 7)
- NBEAL1 (neurobeachin like 1)
- PPP2CB (protein phosphatase 2 catalytic subunit beta)
- NIN (ninein)
- RRM2 (ribonucleotide reductase regulatory subunit M2)
- VPS4B (vacuolar protein sorting 4 homolog B)
- NDUFB2 (NADH:ubiquinone oxidoreductase subunit B2)
- CCT5 (chaperonin containing TCP1 subunit 5)
- MUSK (muscle associated receptor tyrosine kinase)
- SLC25A3 (solute carrier family 25 member 3)
- DYNLL1 (dynein light chain LC8-type 1)
- UBE2E3 (ubiquitin conjugating enzyme E2 E3)
- RPL6 (ribosomal protein L6)
- NFKBIA (NFKB inhibitor alpha)
- CCT3 (chaperonin containing TCP1 subunit 3)
- FEM1B (fem-1 homolog B)
- RRAD (RRAD, Ras related glycolysis inhibitor and calcium channel regulator)
- CBX3 (chromobox 3)
- DHX15 (DEAH-box helicase 15)
- TOMM5 (translocase of outer mitochondrial membrane 5)
- RPS6 (ribosomal protein S6)
- JPT1 (Jupiter microtubule associated homolog 1)
- CCT6A (chaperonin containing TCP1 subunit 6A)
- PPP1CC (protein phosphatase 1 catalytic subunit gamma)
- FUCA2 (alpha-L-fucosidase 2)
- RPF2 (ribosome production factor 2 homolog)
- MPC1 (mitochondrial pyruvate carrier 1)
- STK16 (serine/threonine kinase 16)
- EIF1 (eukaryotic translation initiation factor 1)
- RSL24D1 (ribosomal L24 domain containing 1)
- SPNS1 (SPNS lysolipid transporter 1, lysophospholipid)
- PRAME (PRAME nuclear receptor transcriptional regulator)
- GMPR2 (guanosine monophosphate reductase 2)
- KCTD9 (potassium channel tetramerization domain containing 9)

Set: BE-65-HV88_0.1uM
Dose=0.1uM, Agomelatine, 5-HT2C Antagonists;Melatonin MT2 Agonists;Melatonin MT1 Agonists;melatonergic antidepressant targeting HTR2C, MTNR1A, MTNR1B (Novartis, 82148)
Link: https://pubchem.ncbi.nlm.nih.gov/compound/82148
